Gene set: CPC006 SKMEL28 6H-dorsomorphin dihydrochloride-10.0
Species: Homo sapiens
Database: Enrichr library LINCS L1000 Chem Pert
Set type: genes differentially expressed after treatment with a drug or compound
Resource: https://clue.io/

Up-regulated or higher (117):
AAK1, AGO2, ALOX5AP, AP1S1, ARMH3, ASMT, ATXN10, B9D2, BATF, BCKDK, BCL10, BTF3P11, CBFA2T2, CDC14A, CEBPZ, CIZ1, CLEC10A, CLPX, CLTA, CNPPD1, CPNE6, CPOX, CRISP3, CTNNAL1, CYP51A1,
DCAF11, DLGAP1, DLGAP4, DNAJC6, DNASE2, DNTTIP2, DSG2, DTNA, DYRK1B, EIF4B, EP400, ETF1, FOXC2, FZD3, GNL3L, GTF2H2B, HAVCR1, HBB, HFE, HLA-DRB4, HNRNPA3, HNRNPL, HSPA1L, HUNK, HUS1,
IFNGR1, IFT81, IGFBP1, IGHMBP2, IL17RC, IL27RA, IL6ST, IRS4, ITGB4, ITGB5, ITGB6, ITPR1, JUN, KBTBD11, KCND3, KCNK10, KERA, KIF22, KLHL20, LEPR, LILRB3, LMO4, NAXD, NOP14-AS1, NOTCH1,
NPAS2, NPRL3, NR0B2, NR2E3, NRF1, NRP1, NRXN2, P2RY2, PDE4DIP, PDE6G, PDK3, PHC1, PPFIBP1, PREP, PREPL, PRKX, PTGDR, PTPRC, PVALB, PVR, RPL39L, SEC63, SLC25A4, ST8SIA3, STX1A,
SYNRG, TAF4, TAF6, TALDO1, TANC2, TBC1D1, TCF12, TLE4, TOMM70, TXNRD1, UCP3, URI1, USP15, WASHC3, WDR59, XK, ZKSCAN4

Down-regulated or lower (85):
PTK2B, FBXW4P1, CCNA2, CEACAM6, ZNF83, CEACAM5, EGFR, CHRD, CRYGC, NCKAP1, ATMIN, FOXG1, TBC1D31, CREBBP, EBP, ATP2C1, RAB27A, BAG3, BCR, HSD17B11, ARFRP1, BNIP3, CACNA1I, ABHD2, ATXN7L1,
GDI2, CYP4B1, PSMA7, AQP8, SOX11, AP1M2, CASP1, ATP5MJ, DHRS2, TWF2, ABCC3, BLK, APOBEC3G, KRT31, CALM1, OXCT1, ASGR2, CACNB1, AICDA, BLOC1S1, BCAT2, NRIP3, FAM13A, ARID4B, ZNF821,
ARF1, FMO2, CD6, PTPRF, CLN5, EDA, CHIC2, CLASP2, SH3BP5, AP2S1, AK2, CYB5B, FEV, ECHDC1, DUSP1, ABCA2, HESX1, DYNC2LI1, PSMB10, GUCY1B1, NUP153, DZIP1, PUM2, CHN2, BLNK,
CAMSAP1, DCTN5, AGK, DLGAP1, CNOT8, GALR3, DEFB1, ADCY2, ZNF862, ACAT1
